Organism: Homo sapiens
Source: Harmonizome dataset LINCS L1000 CMAP CRISPR Knockout Consensus Signatures
Set type: gene perturbation
Association: gene-gene associations by differential expression of gene A following perturbation of gene B
Measurement: gene expression by L1000 assay

Increased expression (249):
XIC, RTN2, MYBPC1, ADAMTS5, FABP4, MEF2C, PKIA, GSTM3, SCGB2A2, SGCE, GBP2, ZFPM2, EGR3, FBN1, TFF3, SCGB2A1, TFF1, ACTA2, CD200, RCAN1, DMD, ACKR3, BST2, GOLGA8A, GJA1,
IFI44L, MX1, TNNT1, S100P, TCN1, EGR1, GULP1, NAV3, SCGB1D2, BLTP2, SYT1, PUDP, ANK2, DCN, LRRN3, NRCAM, SELE, ELANE, STC2, MAGEA3, KRT7, PDE4B, VWF, AGR2, SOBP,
SRPX, KLF4, SRGN, F2RL1, EIF5, APOD, ENPP2, ADGRL4, EGR2, CFD, OXA1L, CRYAB, JAM2, RGCC, MECOM, OGN, ATXN1, AKAP12, DHRS2, CDH5, RAB11FIP1, TFRC, LMO2, EMCN, LRRC17,
STMN2, NID1, DMTF1, EEF1A2, MAGEA1, PLCB1, ZNF83, CCN2, SLC2A5, FAR2, PEG10, CSRP3, TTN, ERAP2, LAMP5, ATP1A2, LHFPL6, ADGRL2, TCF4, VEGFC, HBEGF, NEAT1, HILPDA, GLT8D2, IFI27,
PFKP, FMO1, MAGEA12, CDC42, MEG3, EFHD1, ANO1, MYOT, TNNC1, CA2, GUSBP3, OAS2, NREP, ANXA3, DNAJA1, SLC2A10, HEY1, CAV2, LAMA2, WSB1, HOXC6, NCALD, SMC1A, RIOX2, B3GALNT1,
PEG3, GPM6A, COL14A1, CANX, CTSG, FOSB, SMAD3, FLNB, TNNI1, NBEA, NBPF10, JAM3, PAPSS2, IFIT1, GAP43, ARMCX1, RHOBTB3, FHL1, ZEB1, COL15A1, PBX3, SLC25A6, MAB21L1, FLT1, LCP1,
IGF1, IFI44, SNAP25, ID3, AZU1, ABCA8, CHGB, CPE, ANGPT2, MAB21L2, WWTR1, PALMD, ALOX5AP, AMOTL2, LAMA4, GPM6B, CITED2, TYMS, PDGFRA, CXCL12, MCL1, MYOF, ZNF185, MSL1, TRAK1,
FEZ1, PLP1, KLHL41, TPM3, KDM6A, FRY, COLEC12, TENT5A, PDLIM5, MYOZ2, RANBP9, MMP2, ITM2A, STARD13, SLC12A2, TPBG, CRYBG3, MGP, DST, RBM5, RECK, BCAR3, CSRP2, IGFBP5, MEOX2,
ARMCX2, STX12, SEMA6A, JCAD, RUNX1T1, ALDH18A1, MYL1, SERPINB8, SPARCL1, CRK, CCNG2, MYL11, POSTN, C14orf132, QKI, ENTPD1, GAB2, ZC2HC1A, CD34, FYCO1, AK5, MID1IP1, HSD17B2, AREG, ATF3,
THSD7A, RELN, EIF2B2, PRMT5, CD93, G0S2, HOXB6, CKM, SYNE3, CDR2L, PRSS3, DAXX, LOXL2, HHEX, SPATS2L, HOMER1, MX2, PNN, GRAMD2B, DLK1, AKAP17A, ARHGEF6, HSPA8, PTGER4

Decreased expression (249):
RPS4Y1 EIF1AY MMP7 CHP1 KDM5D AQP3 HMGCS1 IL7R TXNDC9 CFB CXCL14 TGFBI TMEM158 SERPINE2 HLA-DQA1 CD8A DIPK1A GZMK GZMA LCK LSM5 CD2 GAL LBH NELL2
PDZK1IP1 AMACR CDH1 CCL5 PRR7 SORD DDX3Y SRC BCL11B SLC39A8 FGG SLCO1B3 SIRT3 NRIP3 ACSL5 IGFBP1 NVL CD3D SRD5A1 PRF1 CYP1B1 GCLC AQP9 TRIB2 TPSAB1
SERPINF1 CASP10 CPS1 EIF5A KLRB1 DHCR24 RBPMS WT1 TGFA NFE2L2 ABCC4 ALDH3A1 HP SQLE NTS PON3 STK26 A2M SLC7A5 IFITM1 ACP5 GNLY PGGHG RAPSN JCHAIN
C4BPA CXCL9 HSD17B6 CTSH S100A2 PRKCQ C3 CD52 RNF43 SLC16A1 PCK2 RUNX3 HPD PON2 DEGS1 CYP51A1 TCF7 GLYAT KLRK1 CD81 RETREG1 SERPINI1 IDO1 SUB1 DPEP1
TFPI2 XCL1 APOC1 SCD ID1 MOCOS SALL1 NPM3 SPOCK2 GPX2 CD84 CD6 CCL19 PRKCI ACSM3 LEF1 MAZ EXPH5 PIN1 PFN1 PECR NBL1 CHKB NUCKS1 CTH
AMBP TAX1BP3 CD27 PLA2G7 NPC2 CAPG ELOVL6 EPCAM LGALS2 MICAL2 FKBP11 APOA2 RAB20 KLRD1 CYP3A4 AZF1 CD9 PLAAT4 NKX3-1 SAT1 LYN CPB1 SLC7A8 HOMER2 FPR3
PSPH DENND2D SLC4A4 LTB SERPINA1 TTC38 CYP2A6 GSAP CNTN1 GNG10 HPN CST3 KMO KRAS TWF1 OSBPL10 MSMO1 GTPBP8 CPM C1S PRKCB LAPTM4B AHSG CYP27A1 PTK7
GZMH SPON2 FYB1 PRR5 TRAF5 NAPA TNFAIP3 AEBP1 ELF3 FABP1 SKP2 CPB2 SIGIRR HPR ZAP70 TUBB2A NAT2 PIPOX PCSK6 CRYM PLA1A LYZ NANS CPA3 TSC22D1
IL32 PPP1R2 ADH6 USP9Y SERPIND1 RPA3 ALDH5A1 HSPA2 ABHD6 TGM2 KHSRP PDZD8 SEPTIN10 IL2RB SFTPD SLC47A1 SLC25A1 PCK1 WFDC2 GRAMD4 MAOA YTHDF1 PKP3 MBL2 APOM
GMPR SLC67A1 VEGFA PSMF1 PRPF40A CD3E MAP7 F12 BEX3 SPCS3 GGH HMGN4 ABHD4 MYBL1 SDS PAEP TMEM255A ASS1 NPY1R POU2AF1 DMBT1 GOLIM4 YBX3 SLC25A13

Set: PAWR
PRKC, apoptosis, WT1, regulator. The tumor suppressor WT1 represses and activates transcription. The protein encoded by this gene is a WT1-interacting protein that itself functions as a transcriptional repressor. It contains a putative leucine zipper domain which interacts with the zinc finger DNA binding domain of WT1. This protein is specifically upregulated during apoptosis of prostate cells. [provided by RefSeq, Jul 2008] (NCBI Entrez Gene Database, 5074)
Link: https://ncbi.nlm.nih.gov/gene/5074
